# Anethole trithione_SNU-423

Organism: Homo sapiens
Source: Harmonizome dataset Tahoe Therapeutics Tahoe 100M Perturbation Atlas
Set type: drug perturbation
Association: gene-drug perturbation associations by differential expression of gene following drug perturbation
Measurement: gene expression by RNA-seq

Anethole trithione perturbation in SNU-423 cell line (Tahoe Therapeutics)

Increased expression (100):
- DCBLD2 (discoidin, CUB and LCCL domain containing 2)
- HDAC9 (histone deacetylase 9)
- KYNU (kynureninase)
- MYH9 (myosin heavy chain 9)
- GAPDH (glyceraldehyde-3-phosphate dehydrogenase)
- HIVEP2 (HIVEP zinc finger 2)
- TRIO (trio Rho guanine nucleotide exchange factor)
- ZBTB38 (zinc finger and BTB domain containing 38)
- BICC1 (BicC family RNA binding protein 1)
- PHLDB2 (pleckstrin homology like domain family B member 2)
- SFTPA2 (surfactant protein A2)
- SLC38A2 (solute carrier family 38 member 2)
- EXT1 (exostosin glycosyltransferase 1)
- PABPC1 (poly(A) binding protein cytoplasmic 1)
- TMSB10 (thymosin beta 10)
- ATP2B1 (ATPase plasma membrane Ca2+ transporting 1)
- IGFN1 (immunoglobulin like and fibronectin type III domain containing 1)
- ANKRD1 (ankyrin repeat domain 1)
- HLA-B (major histocompatibility complex, class I, B)
- STAT1 (signal transducer and activator of transcription 1)
- ABL2 (ABL proto-oncogene 2, non-receptor tyrosine kinase)
- ZSWIM6 (zinc finger SWIM-type containing 6)
- HIF1A (hypoxia inducible factor 1 subunit alpha)
- TPT1 (tumor protein, translationally-controlled 1)
- DUSP10 (dual specificity phosphatase 10)
- MT2A (metallothionein 2A)
- SP100 (SP100 nuclear body protein)
- FNDC3B (fibronectin type III domain containing 3B)
- EEF2 (eukaryotic translation elongation factor 2)
- USP9X (ubiquitin specific peptidase 9 X-linked)
- ATXN1 (ataxin 1)
- RPS4X (ribosomal protein S4 X-linked)
- RB1CC1 (RB1 inducible coiled-coil 1)
- NEDD4L (NEDD4 like E3 ubiquitin protein ligase)
- STC1 (stanniocalcin 1)
- EPAS1 (endothelial PAS domain protein 1)
- AHR (aryl hydrocarbon receptor)
- NHS (NHS actin remodeling regulator)
- NABP1 (nucleic acid binding protein 1)
- EIF4A1 (eukaryotic translation initiation factor 4A1)
- KLF12 (KLF transcription factor 12)
- LPP (LIM domain containing preferred translocation partner in lipoma)
- TXNIP (thioredoxin interacting protein)
- NR3C1 (nuclear receptor subfamily 3 group C member 1)
- DSCAM (DS cell adhesion molecule)
- PARP14 (poly(ADP-ribose) polymerase family member 14)
- INTS6 (integrator complex subunit 6)
- SETX (senataxin)
- ZC3HAV1 (zinc finger CCCH-type containing, antiviral 1)
- SDC4 (syndecan 4)
- PPP1R15A (protein phosphatase 1 regulatory subunit 15A)
- FLNA (filamin A)
- SPAG9 (sperm associated antigen 9)
- PRELID2 (PRELI domain containing 2)
- NAV2 (neuron navigator 2)
- SHB (SH2 domain containing adaptor protein B)
- RASAL2 (RAS protein activator like 2)
- CTNND1 (catenin delta 1)
- CLTC (clathrin heavy chain)
- TNIP1 (TNFAIP3 interacting protein 1)
- THBS1 (thrombospondin 1)
- SMURF2 (SMAD specific E3 ubiquitin protein ligase 2)
- ZFAND3 (zinc finger AN1-type containing 3)
- GNB1 (G protein subunit beta 1)
- ARID5B (AT-rich interaction domain 5B)
- RPS12 (ribosomal protein S12)
- FNIP1 (folliculin interacting protein 1)
- PMP22 (peripheral myelin protein 22)
- OGA (O-GlcNAcase)
- RPLP0 (ribosomal protein lateral stalk subunit P0)
- EPS8 (EGFR pathway substrate 8, signaling adaptor)
- RPS3 (ribosomal protein S3)
- HDAC8 (histone deacetylase 8)
- MLPH (melanophilin)
- SPSB1 (splA/ryanodine receptor domain and SOCS box containing 1)
- SPTAN1 (spectrin alpha, non-erythrocytic 1)
- SOX9 (SRY-box transcription factor 9)
- RPL11 (ribosomal protein L11)
- SMYD3 (SET and MYND domain containing 3)
- UBASH3B (ubiquitin associated and SH3 domain containing B)
- KIAA1217 (KIAA1217)
- FRMD5 (FERM domain containing 5)
- TBC1D22A (TBC1 domain family member 22A)
- BRD2 (bromodomain containing 2)
- PPP6R3 (protein phosphatase 6 regulatory subunit 3)
- BTBD9 (BTB domain containing 9)
- TLE4 (TLE family member 4, transcriptional corepressor)
- HNRNPA2B1 (heterogeneous nuclear ribonucleoprotein A2/B1)
- ABTB2 (ankyrin repeat and BTB domain containing 2)
- GOLGA3 (golgin A3)
- AP3B1 (adaptor related protein complex 3 subunit beta 1)
- IFI6 (interferon alpha inducible protein 6)
- EIF1 (eukaryotic translation initiation factor 1)
- RPL23 (ribosomal protein L23)
- ITGA2 (integrin subunit alpha 2)
- NEK7 (NIMA related kinase 7)
- CPEB4 (cytoplasmic polyadenylation element binding protein 4)
- RIGI (RNA sensor RIG-I)
- RPL7A (ribosomal protein L7a)
- ZNFX1 (zinc finger NFX1-type containing 1)

Decreased expression (100):
IGFBP3, COL6A3, VCAN, NDRG1, FRMD4A, PDE10A, ABCA1, FTH1, VEGFA, AKAP12, GRIN2A, RAI14, PGK1, AGAP1, PAPPA, ZMYND8, ITGB1, MAGI2, CADM1, TANC2, TPM4, AFF3, RBPJ, SFRP1, DLG1,
RTN4, CDH13, SERPINE1, DST, ENO1, TMEM178B, ITGA3, ZNF292, SCD, MMP12, HSP90B1, IQCJ-SCHIP1, ERRFI1, PFKFB4, ASPH, SOX5, BNIP3, GPC6, TMEM132D, CD109, UBE2E2, ZHX2, CCBE1, PLOD2, SEPTIN7,
PDIA3, ITGA5, GLIS3, SCARB1, IRF2BP2, FRMPD4, ERO1A, THBS2, BACE2, JARID2, MXI1, TGFBI, KTN1, SAMD3, NAV1, ADAM12, C3, MYCBP2, SEMA5A, NCKAP5, EFNA5, ATP13A3, TCEAL9, CANX, SCGB1D1,
SPARC, ARHGEF3, BNC2, ITPR2, ITPR1, ZNF609, RAB6A, EGFR, SLC38A1, PLIN2, TPM1, MAP3K2, PSD3, PKM, DNAAF9, CLMP, NGLY1, ZMIZ1, DIAPH2, SLC43A3, CDCP1, ARFGAP3, BHLHE40, LOXL2, BIRC3
